Organism: Homo sapiens
Source: Enrichr library LINCS L1000 Chem Pert
Set type: genes differentially expressed after treatment with a drug or compound
Resource: https://clue.io/

Up-regulated or higher (43):
SNHG32, ADIRF, SERPINB1, GALNT6, CYP2B7P, SCNN1A, PLS1, PCP4, ADGRG6, ACSL5, BPIFA1, PRAF2, STEAP1, PHGDH, IFITM2, FOLR1, PHLDA2, ANXA2, RGL1, ALDOC, GLRX, MSLN, ME1, CEACAM6, PYGL,
GULP1, LAPTM4B, DHRS7, CEACAM5, KLK10, TP53I3, CBR3, IFITM1, DNASE1L3, SELENBP1, CALCA, KLK12, PSMB8, IL6ST, WFDC2, IFITM3, LGALS1, RHOBTB3

Down-regulated or lower (34):
- ACTA2 (actin alpha 2, smooth muscle)
- BHLHE41 (basic helix-loop-helix family member e41)
- CADM1 (cell adhesion molecule 1)
- CCL2 (C-C motif chemokine ligand 2)
- CCN3 (cellular communication network factor 3)
- CD24 (CD24 molecule)
- CYTIP (cytohesin 1 interacting protein)
- DHRS2 (dehydrogenase/reductase 2)
- EFHD1 (EF-hand domain family member D1)
- FLRT3 (fibronectin leucine rich transmembrane protein 3)
- HMG20B (high mobility group 20B)
- HMGA1 (high mobility group AT-hook 1)
- HMGCS1 (3-hydroxy-3-methylglutaryl-CoA synthase 1)
- HOXA10 (homeobox A10)
- IGF2BP3 (insulin like growth factor 2 mRNA binding protein 3)
- JAG1 (jagged canonical Notch ligand 1)
- KRT17 (keratin 17)
- LTF (lactotransferrin)
- MAGEA3 (MAGE family member A3)
- MAGEA6 (MAGE family member A6)
- MCM7 (minichromosome maintenance complex component 7)
- MFSD12 (major facilitator superfamily domain containing 12)
- MYBPC1 (myosin binding protein C1)
- NIBAN1 (niban apoptosis regulator 1)
- NT5DC2 (5'-nucleotidase domain containing 2)
- PILRB (paired immunoglobin like type 2 receptor beta)
- SERPINE1 (serpin family E member 1)
- SLC6A8 (solute carrier family 6 member 8)
- SNAP25 (synaptosome associated protein 25)
- SPAG4 (sperm associated antigen 4)
- SPEN (spen family transcriptional repressor)
- THBS2 (thrombospondin 2)
- VCAN (versican)
- ZBTB16 (zinc finger and BTB domain containing 16)

Gene set: LJP006 SKBR3 24H-nintedanib-1.11
